Organism: Homo sapiens
Source: CM4AI KOLF21J CRISPRi Gene Perturbation Atlas, Harmonizome

Up-regulated genes (267):
ABCA6, ACER1, ACR, AGXT2, AHSG, AKNAD1, AKTIP, ALX3, ANKRD34A, AP1AR, APELA, APOA2, APOD, AREG, ARL2, ARPC2, ARR3, ASB11, ASTL, ATOH7, AVP, B3GNT6, BBS12, BMERB1, BRAT1,
C10orf53, C10orf90, C11orf96, C13orf46, C6orf118, C8orf89, CAMK1, CAMK2A, CAMK2B, CARD18, CASQ2, CCDC163, CCDC17, CCDC42, CCDC83, CCK, CCR4, CCR6, CD46, CD79A, CD86, CHCHD5, CHRDL2, CIBAR1, CIMIP2A,
CLDN2, CLMB, CLN5, CNBP, CNGB3, CNNM3, COXFA4L2, CPLANE2, CYP2A6, DBF4B, DCT, DDX4, DOK2, DPEP2NB, DRC11L, EBF2, EGR2, EIF5, ELF5, ELFN2, ELP4, ERVFRD-1, ETV4, FABP12, FAIM2,
FAM120AOS, FAM221B, FAM228B, FAM237A, FAM78B, FBXL16, FBXW5, FGFBP1, FKBP15, FOXD1, FRY, FXYD4, GAMT, GAP43, GARIN4, GCGR, GGN, GJA5, GNAT3, GNG8, GOLGA6L7, GOLGA8T, GPR160, GPR68, GPRC6A,
GRAP, GSTM5, HKDC1, HLA-DPA1, HLA-DQA2, HMGXB3, HS6ST2, HSPA1L, IFIT1B, IFNK, IGF1, IL19, IL1R1, IL22RA1, IMPG1, IP6K3, IRX1, ITGB2, JPH2, KCNAB1, KCNC2, KCNK3, KCTD19, KL, KLK15,
KRTAP4-1, LCP1, LEP, LIPJ, LPAR5, LRCH4, LRRC28, LRRN4CL, LST1, LTA, LY6G6D, MAMLD1, MED4, MEIG1, MEIKIN, MLN, MOG, MPIG6B, MPPED2, MRC1, MTF1, MYZAP, NACC1, NANOS3, NDP,
NKX6-2, NLRP6, NPFF, NPIPB2, NRIP2, NT5DC4, NUTM2B, OCM, OR14A2, OR2A1, OR2A25, OR2AT4, OR6J1, OR6X1, OR8J1, ORM2, OSCAR, OVOL1, PCDHA6, PCDHA8, PCDHGA11, PDILT, PDK3, PDYN, PEAR1,
PERP, PGA5, PKP1, PLAU, PLCG2, PMAIP1, PNLIPRP1, POLR1C, POTEI, POU2AF1, PRB4, PRDM12, PRR15L, PYHIN1, RASGRP1, RASGRP3, RBP4, REC114, RFPL3, RFX6, RGS22, RIBC1, RIMBP2, RNASE6, RNF183,
RNF43, RPL11, RS1, RSPH1, SCAND1, SCN2B, SDR9C7, SERPINA5, SERTM2, SLC23A3, SLC25A45, SLC40A1, SLC5A9, SLC6A18, SLC6A20, SLC6A7, SLC7A14, SMPD1, SPACA3, SPI1, SPINK9, SPMIP9, SPRN, STKLD1, STOML3,
SUMO3, SYCP2, SYDE2, TAP1, TCP11X2, TEKT3, TEKTL1, TEX12, TEX13D, TEX22, TEX35, THOC1, TIMD4, TMEM213, TMEM220, TMEM229B, TMEM275, TMEM37, TMEM87A, TMPRSS6, TPSG1, TRIM15, TRPC5OS, TRPC7, TSHZ3,
TSPAN10, TTC29, TUBB1, TUBGCP2, TVP23A, UBA7, UTP20, VTN, WFS1, WNT16, XAF1, ZBTB22, ZC3H11D, ZIM2, ZNF449, ZNF550, ZNF99

Silenced gene: ZNF174
